# CHEK1 KD HUMAN GSE54268 SAMPLE 693

Organism: Homo sapiens
Source: KEA3, kinase perturbations GEO library
Content: genes that change after a single kinase is perturbed (GEO study)

Genes (377):
ABCB6, ABCC2, ABCC3, ABLIM3, ACAA2, ACKR3, ACOX2, ACSL1, ACTA2, ACY1, AIF1L, AKR1B1, AKR1B10, AKR1B15, AKR1C2, AKR1C3, AKR1C4, ALDH3A1, ALDH5A1, ANGPT1, ANKRD33, ANPEP, APRT, ARHGAP32, ARID5B,
ARK2C, ARL14, ART3, ASMTL, ASS1, ATOSA, ATP5MK, ATP6V0A1, ATP6V0E2, ATP6V1B1, AZGP1, BAIAP2L2, BAMBI, BCKDHA, BCL6, BGN, BHLHE41, BICDL2, BIN1, BLVRB, BNIP3L, BSPRY, BTG1, C1QTNF1, C3,
C5orf46, CA2, CA9, CALB2, CCL20, CD14, CD163L1, CD70, CDC42EP4, CDC42EP5, CDR2L, CEACAM1, CEBPD, CELSR3, CES1, CFB, CFD, CHCHD10, CHURC1, CITED2, CKLF, CLCA2, CLDN1, CLDN7, CLDN8,
CLIC3, CNFN, CNKSR3, COBL, COL8A1, COX7A1, COXFA4L3, CPVL, CRABP2, CRIP1, CSGALNACT1, CST6, CTSD, CTSH, CTSO, CTXN1, CUEDC2, CXADR, CXXC5, CYB5A, CYBA, CYBRD1, CYFIP2, CYP1A1, CYP1B1,
CYP24A1, CYP26B1, CYP4X1, DBNDD1, DDIT4L, DECR1, DECR2, DEFB1, DEFB4A, DENND11, DENND2D, DIO2, DPP7, ECH1, ECHDC3, ELF3, ELL3, EPDR1, EPHX1, EPHX4, ERVMER34-1, ETFB, ETFDH, EVPL, F12,
FABP4, FAM234A, FAP, FBP1, FBXL16, FBXO32, FERMT2, FGF2, FTH1, FTH1P3, FXYD3, GABARAPL1, GABRE, GATA3, GBP2, GCHFR, GCLC, GCNT3, GDF15, GDPD3, GFOD2, GLB1L2, GLRB, GLS, GNE,
GPNMB, GPX2, GSE1, GSTK1, H1-2, H2AJ, HBP1, HES4, HIF1A, HLA-B, HMGCS2, HOXA10, HOXA5, HOXA9, HS3ST3A1, HS6ST2, HSBP1, HSPA1B, HTATIP2, ICA1, ID3, IDH1, IFNGR1, IGFBP3, IL17C,
IL20RB, IL6, IMPA2, IRX3, IRX5, ITGB2, ITM2C, KCTD20, KIF13B, KLHL24, KLK5, KRT15, KRT24, KRT80, KRTCAP3, KYNU, LAGE3, LAPTM4B, LCN2, LCP1, LEMD1, LGALS7B, LIMCH1, LOC644936, LOC93622,
LOX, LPL, LRP3, LXN, LY6E, LYPD3, LYRM1, MAFB, MAL2, MALL, MANSC1, MAPK3, MARCKSL1, MFGE8, MFSD1, MGP, MGST2, MLLT11, MSLN, MSRB1, MSRB2, MUC1, MXD4, MYEOV, MYLIP,
NAMPT, NAT14, NCCRP1, NCOA7, NHERF1, NICN1, NINJ1, NIPSNAP1, NMB, NME3, NME4, NOTCH3, NOX5, NPEPL1, NQO1, NR1H3, NR4A2, NUCB1, NUP210, NUPR1, OSBP2, OSGIN2, OSR1, OXR1, P3H2,
P4HTM, PADI4, PAM, PAPPA, PCBD1, PCED1B, PCMTD1, PCOLCE2, PCSK5, PDK4, PDZK1IP1, PGD, PHF21A, PI3, PIEZO1, PINK1, PIR, PLAAT3, PLAAT4, PLAC8, PLCXD3, PLPP2, PLXDC2, PNLIPRP3, PON2,
PROM2, PSCA, PTGES, PTK6, PTOV1, QPCT, RAB26, RAB40B, RAP1GAP, RARRES1, RBM47, REPIN1, RERG, RHBDF1, ROS1, RPL28, RPL34, RRM2B, S100A4, S100A7, S100A8, S100A9, S100P, SAA2, SCARB2,
SCARNA9, SCOC, SCPEP1, SEL1L3, SEMA3C, SEMA6A, SERPINA3, SERPINB4, SERPINE2, SETD6, SGPP2, SH3PXD2B, SHROOM3, SIDT2, SIX5, SLC16A14, SLC16A4, SLC16A5, SLC25A23, SLC27A5, SLC33A2, SLC39A8, SLC6A14, SLITRK6, SLPI,
SMIM14, SNCAIP, SOX4, SPACA6, SPOCK1, SPRR1A, SPTSSA, SPTSSB, SQSTM1, SRGN, STC1, SYNE4, TBL1X, TCN1, TEAD2, TENT5A, TLR1, TM7SF2, TMC4, TMEM139, TMEM187, TMEM205, TMEM238, TMEM42, TMEM45A,
TMT1A, TNFAIP2, TNFRSF11B, TNFSF9, TNS3, TRAP1, TRAPPC6A, TRIB2, TRIM2, TSKU, TST, TTYH3, TXNIP, TYMP, UBE2D4, UBR5, VASN, VCAN, VGF, VSIG10L, WFDC2, WNT5A, XIST, YPEL3, ZFP90,
ZFPM1, ZNF428
